CPC002 VCAP 24H-irinotecan hydrochloride trihydrate-10.0
Homo sapiens, Enrichr library LINCS L1000 Chem Pert

Set type: genes differentially expressed after treatment with a drug or compound
Resource: https://clue.io/

Up-regulated or higher (119):
- DNAJC16 (DnaJ heat shock protein family (Hsp40) member C16)
- CORT (cortistatin)
- CD8A (CD8 subunit alpha)
- ATXN7L1 (ataxin 7 like 1)
- HEMK1 (HemK methyltransferase 1, mitochondrial release factors N(5)-glutamine)
- EPRS1 (glutamyl-prolyl-tRNA synthetase 1)
- TMEM267 (transmembrane protein 267)
- CD86 (CD86 molecule)
- ANKRD12 (ankyrin repeat domain 12)
- NOP14-AS1 (NOP14 antisense RNA 1)
- RAB15 (RAB15, member RAS oncogene family)
- BMP10 (bone morphogenetic protein 10)
- EIF3B (eukaryotic translation initiation factor 3 subunit B)
- KIAA0753 (KIAA0753)
- ATP6V1D (ATPase H+ transporting V1 subunit D)
- KCNK7 (potassium two pore domain channel subfamily K member 7)
- KDR (kinase insert domain receptor)
- CLEC4A (C-type lectin domain family 4 member A)
- DCLK1 (doublecortin like kinase 1)
- S100A13 (S100 calcium binding protein A13)
- FOSL1 (FOS like 1, AP-1 transcription factor subunit)
- EIF4G3 (eukaryotic translation initiation factor 4 gamma 3)
- ARIH1 (ariadne RBR E3 ubiquitin protein ligase 1)
- CD8B (CD8 subunit beta)
- ANKRD49 (ankyrin repeat domain 49)
- CASKIN2 (CASK interacting protein 2)
- NR1H2 (nuclear receptor subfamily 1 group H member 2)
- ZNF132 (zinc finger protein 132)
- IL1B (interleukin 1 beta)
- TM4SF1 (transmembrane 4 L six family member 1)
- AMD1 (adenosylmethionine decarboxylase 1)
- ATP2A3 (ATPase sarcoplasmic/endoplasmic reticulum Ca2+ transporting 3)
- GP9 (glycoprotein IX platelet)
- GBX2 (gastrulation brain homeobox 2)
- ATXN2L (ataxin 2 like)
- GAPDH (glyceraldehyde-3-phosphate dehydrogenase)
- ALOX5AP (arachidonate 5-lipoxygenase activating protein)
- ADA (adenosine deaminase)
- CNPPD1 (cyclin Pas1/PHO80 domain containing 1)
- DDB2 (damage specific DNA binding protein 2)
- DUSP7 (dual specificity phosphatase 7)
- BHMT2 (betaine--homocysteine S-methyltransferase 2)
- LST1 (leukocyte specific transcript 1)
- CLDND1 (claudin domain containing 1)
- PYY (peptide YY)
- SLC14A2 (solute carrier family 14 member 2)
- SYK (spleen associated tyrosine kinase)
- JAG1 (jagged canonical Notch ligand 1)
- ARMH3 (armadillo like helical domain containing 3)
- C6orf62 (chromosome 6 open reading frame 62)
- GPR22 (G protein-coupled receptor 22)
- CDK13 (cyclin dependent kinase 13)
- ENTPD4 (ectonucleoside triphosphate diphosphohydrolase 4)
- FAM184A (family with sequence similarity 184 member A)
- FUBP1 (far upstream element binding protein 1)
- CCL17 (C-C motif chemokine ligand 17)
- ADAM20 (ADAM metallopeptidase domain 20)
- BGN (biglycan)
- CDK1 (cyclin dependent kinase 1)
- APOE (apolipoprotein E)
- FOXO4 (forkhead box O4)
- ANO10 (anoctamin 10)
- KIFBP (kinesin family binding protein)
- CD7 (CD7 molecule)
- ASPN (asporin)
- DYRK1A (dual specificity tyrosine phosphorylation regulated kinase 1A)
- PKIG (cAMP-dependent protein kinase inhibitor gamma)
- EVA1B (eva-1 homolog B)
- TOP2A (DNA topoisomerase II alpha)
- CAT (catalase)
- ZWINT (ZW10 interacting kinetochore protein)
- TEP1 (telomerase associated protein 1)
- CA14 (carbonic anhydrase 14)
- CYP51A1 (cytochrome P450 family 51 subfamily A member 1)
- MELK (maternal embryonic leucine zipper kinase)
- FOLH1 (folate hydrolase 1)
- SND1-IT1 (SND1 intronic transcript 1)
- B4GALT3 (beta-1,4-galactosyltransferase 3)
- ATAD2 (ATPase family AAA domain containing 2)
- CARD8 (caspase recruitment domain family member 8)
- ALDH18A1 (aldehyde dehydrogenase 18 family member A1)
- CRK (CRK proto-oncogene, adaptor protein)
- LEPR (leptin receptor)
- DXO (decapping exoribonuclease)
- EHD1 (EH domain containing 1)
- MRPL12 (mitochondrial ribosomal protein L12)
- HSPA13 (heat shock protein family A (Hsp70) member 13)
- XBP1 (X-box binding protein 1)
- CERS4 (ceramide synthase 4)
- C1orf35 (chromosome 1 open reading frame 35)
- MRPS16 (mitochondrial ribosomal protein S16)
- GINS3 (GINS complex subunit 3)
- KCND3 (potassium voltage-gated channel subfamily D member 3)
- ATP6V1E1 (ATPase H+ transporting V1 subunit E1)
- KYAT3 (kynurenine aminotransferase 3)
- HNF4A (hepatocyte nuclear factor 4 alpha)
- NRG1 (neuregulin 1)
- ANKRD2 (ankyrin repeat domain 2)
- ZNF862 (zinc finger protein 862)
- FRS2 (fibroblast growth factor receptor substrate 2)
- DHX30 (DExH-box helicase 30)
- EPOR (erythropoietin receptor)
- LPCAT4 (lysophosphatidylcholine acyltransferase 4)
- AFF1 (ALF transcription elongation factor 1)
- ARL2BP (ARF like GTPase 2 binding protein)
- DMWD (DM1 locus, WD repeat containing)
- CLEC10A (C-type lectin domain containing 10A)
- ADGRA2 (adhesion G protein-coupled receptor A2)
- CCDC40 (coiled-coil domain 40 molecular ruler complex subunit)
- DLGAP2 (DLG associated protein 2)
- GNB2 (G protein subunit beta 2)
- FOXN1 (forkhead box N1)
- DYRK2 (dual specificity tyrosine phosphorylation regulated kinase 2)
- BFSP2 (beaded filament structural protein 2)
- BOP1 (BOP1 ribosomal biogenesis factor)
- JMJD7 (jumonji domain containing 7)
- G3BP2 (G3BP stress granule assembly factor 2)
- GABRG2 (gamma-aminobutyric acid type A receptor subunit gamma2)
- CXCL1 (C-X-C motif chemokine ligand 1)

Down-regulated or lower (117):
ABCC6, ABCC8, ABHD2, ADAMTS7, ADCY2, AGPAT5, ALDH4A1, ALMS1, AMZ2, ANK1, AOX1, AP2S1, APOE, ARID5A, ATP2B4, ATP2C1, ATXN1, BAD, BZW1, C3, CALU, CBLB, CDK16, CFLAR, CIZ1,
CLTA, COLEC12, CPNE1, CSNK1G1, DAXX, DICER1, DPP6, EIF2B3, ELSPBP1, EMP1, EXT1, FBN1, FERMT2, FUBP3, GGA2, GINS2, GMDS, GNA15, GPR137, GPX1, GYG2, HAUS5, HMBS, HMGCR, HNF4A,
ID2, IGSF3, IMPG1, IREB2, ITGA8, ITGB5, KARS1, KAT8, KCNJ13, KXD1, LDAH, LIMCH1, LPGAT1, LRP3, MCTP1, MMP2, MRPL19, MSH6, NCK2, NPC1, NPC2, NPR2, NPRL3, NQO2, ODR4,
P4HA2, PDE4DIP, PLP1, PLSCR2, PLSCR4, PLXNA1, PODXL, POLR3F, PPFIBP2, PPIA, PRKACA, PRPF18, PRX, RAP2A, RFC2, RFPL2, RFX1, RGS10, RIMS2, RNASEH2A, SERPINB13, SESN1, SLC19A4P, SLC22A1, SLC29A1,
SLC30A10, SMNDC1, SNAPC3, SOD2, SPINK2, SPPL2B, SQLE, SRC, SRGN, TENT4A, TIMM9, TLR5, TMEM242, ZNF783, ZNF79, ZNHIT2, ZNHIT6
